Organism: Rattus norvegicus
Source: Enrichr library Drug Perturbations from GEO 2014
Set type: genes differentially expressed after treatment with a drug or compound
Resource: http://www.ncbi.nlm.nih.gov/geo/

Up-regulated or higher (70):
mt-Nd2, Tpt1, Gbe1, BI278590, Uqcrq, F2, Thrsp, Hba-a2, Serpina6, Cth, Aldh1l1, Rbp4, Cd81, Gpx1, AI710284, Alb, Dbi, Fabp1, Hbb-b1, mt-Nd1, mt-Nd3, Mgst1, Cat, Igf1, Gamt,
Hamp, Bhmt, Rarres2, Apoa1, Apoa2, LOC257642, Serpinf1, Cdo1, Pgk1, Tf, Alas1, LOC680367, Serpina3c, AA945615, Cyp2c22, Ambp, Sod1, Acsl1, Ttr, P4hb, Ldha, Fth1, Serpina4, Apoa4, Podn,
Mug1, Vtn, Gsta5, Mbl2, Gapdh, Rdh7, Tsc22d1, Apoe, mt-Co2, Sdc4, Ifi27l2a, Actb, Rup2, Ftl1, Ahsg, Prdx1, Sult1b1, Acsl5, Amy2a3, Selenop

Down-regulated or lower (106):
- Adh1c (alcohol dehydrogenase 1C (class I), gamma polypeptide)
- Ahcy (adenosylhomocysteinase)
- AI008409
- AI103622
- AI170394
- Apoa5 (apolipoprotein A5)
- Apob (apolipoprotein B)
- Atp6v0e1 (ATPase H+ transporting V0 subunit e1)
- BE097926
- C3 (complement C3)
- C4b (complement C4B)
- C4bpa (complement component 4 binding protein, alpha)
- C4bpb (complement component 4 binding protein, beta)
- C9 (complement C9)
- Ces1c (carboxylesterase 1C)
- Ces1d (carboxylesterase 1D)
- Cfi (complement factor I)
- Clu (clusterin)
- Cox4i1 (cytochrome c oxidase subunit 4i1)
- Cp (ceruloplasmin)
- Cps1 (carbamoyl-phosphate synthase 1)
- Ctnnb1 (catenin beta 1)
- Ctsl (cathepsin L)
- Cyp1a2 (cytochrome P450, family 1, subfamily a, polypeptide 2)
- Cyp2a2 (cytochrome P450, family 2, subfamily a, polypeptide 2)
- Cyp2b2 (cytochrome P450, family 2, subfamily b, polypeptide 2)
- Cyp2c13 (cytochrome P450, family 2, subfamily c, polypeptide 13)
- Cyp3a18 (cytochrome P450, family 3, subfamily a, polypeptide 18)
- Cyp3a2 (cytochrome P450, family 3, subfamily a, polypeptide 2)
- Cyp3a23-3a1 (cytochrome P450, family 3, subfamily a, polypeptide 23-polypeptide 1)
- Cyp3a9 (cytochrome P450, family 3, subfamily a, polypeptide 9)
- Cyp4a1 (cytochrome P450, family 4, subfamily a, polypeptide 1)
- Cyp8b1 (cytochrome P450 family 8 subfamily B member 1)
- Dusp1 (dual specificity phosphatase 1)
- Dusp6 (dual specificity phosphatase 6)
- Fga (fibrinogen alpha chain)
- Fgb (fibrinogen beta chain)
- Fgg (fibrinogen gamma chain)
- Fh (fumarate hydratase)
- Fn1 (fibronectin 1)
- G0s2 (G0/G1switch 2)
- Gnmt (glycine N-methyltransferase)
- Gstt3 (glutathione S-transferase, theta 3)
- Hp (haptoglobin)
- Hpd (4-hydroxyphenylpyruvate dioxygenase)
- Hsd11b1 (hydroxysteroid 11-beta dehydrogenase 1)
- Hsd17b11 (hydroxysteroid (17-beta) dehydrogenase 11)
- Hspa5 (heat shock protein family A (Hsp70) member 5)
- Hspd1 (heat shock protein family D (Hsp60) member 1)
- Igfbp1 (insulin-like growth factor binding protein 1)
- Insig1 (insulin induced gene 1)
- Itih4 (inter-alpha-trypsin inhibitor heavy chain 4)
- Klkb1 (kallikrein B1)
- Kng2 (kininogen 2)
- Lamp2 (lysosome associated membrane protein 2)
- Lbp (lipopolysaccharide binding protein)
- Eef1a1l1 (eukaryotic translation elongation factor 1 alpha 1 like 1)
- Rps18l5 (ribosomal protein S18-like 5)
- Rpl37a-ps12 (ribosomal protein L37A, pseudogene 12)
- Rup2l1 (urinary protein 2 like 1)
- Rps2-ps42 (ribosomal protein S2, pseudogene 42)
- Map3k12 (mitogen activated protein kinase kinase kinase 12)
- Mt2 (metallothionein 2)
- Orm1 (orosomucoid 1)
- Pabpc1 (poly(A) binding protein, cytoplasmic 1)
- Phyh (phytanoyl-CoA 2-hydroxylase)
- Pigr (polymeric immunoglobulin receptor)
- Prodh1 (proline dehydrogenase 1)
- Psma6 (proteasome 20S subunit alpha 6)
- Pzp2 (PZP alpha-2-macroglobulin like 2)
- Rnase4 (ribonuclease A family member 4)
- Rpl12 (ribosomal protein L12)
- Rpl15 (ribosomal protein L15)
- Rpl17 (ribosomal protein L17)
- Rpl22 (ribosomal protein L22)
- Rpl26 (ribosomal protein L26)
- Rpl27a (ribosomal protein L27A)
- Rpl31 (ribosomal protein L31)
- Rpl34 (ribosomal protein L34)
- Rpl5 (ribosomal protein L5)
- Rpl7a (ribosomal protein L7A)
- Rpl8 (ribosomal protein L8)
- Rps12 (ribosomal protein S12)
- Rps2 (ribosomal protein S2)
- Rps23 (ribosomal protein S23)
- Rps27a (ribosomal protein S27a)
- Rps29 (ribosomal protein S29)
- Rps3a (ribosomal protein S3a)
- Rps4x (ribosomal protein S4, X-linked)
- Rps5 (ribosomal protein S5)
- Rps6 (ribosomal protein S6)
- Sds (serine dehydratase)
- Serpina3n (serpin family A member 3N)
- Serping1 (serpin family G member 1)
- Slc10a1 (solute carrier family 10 member 1)
- Slc27a5 (solute carrier family 27 member 5)
- Sult1a1 (sulfotransferase family 1A member 1)
- Sult1c3 (sulfotransferase family 1C member 3)
- Tmem176a (transmembrane protein 176A)
- Tmem176b (transmembrane protein 176B)
- Tram1 (translocation associated membrane protein 1)
- Ubb (ubiquitin B)
- Ugp2 (UDP-glucose pyrophosphorylase 2)
- Ugt1a5 (UDP glucuronosyltransferase family 1 member A5)
- Ugt2b (UDP glycosyltransferase 2 family, polypeptide B)
- Zfp36l1 (zinc finger protein 36, C3H type-like 1)

Gene set: rosiglitazone rattus norvegicus gpl341 liver gds3850 chdir
Study: GDS3850
